Organism: Homo sapiens
Source: Enrichr library LINCS L1000 Chem Pert
Set type: genes differentially expressed after treatment with a drug or compound
Resource: https://clue.io/

Up-regulated or higher (52):
CPD, NR3C1, YIPF1, FAM234B, GAPDH, CDHR1, CAPG, DYNC1LI2, FBXO9, SLC27A3, RPAIN, TCTN1, NR0B2, ENDOU, ARID4B, PIGH, ADRA1A, NPRL3, SYNRG, DNMT1, CXCL2, CEP104, PIP4K2A, MAPRE3, DVL1,
SIGLEC8, PTK2B, NFATC3, GMDS, TJAP1, CMAS, ASPN, IPO9, ITGA2B, CCDC30, TCF12, H2BC8, NREP, CEP76, PLEKHH3, ITGBL1, GCLC, IL16, ASRGL1, ETS1, IGHM, IPO7, ITSN1, TBC1D1, BTF3P11,
PRAMEF12, CD163

Down-regulated or lower (40):
- ADCY2 (adenylate cyclase 2)
- AIMP2 (aminoacyl tRNA synthetase complex interacting multifunctional protein 2)
- AKR1C1 (aldo-keto reductase family 1 member C1)
- AMDHD2 (amidohydrolase domain containing 2)
- AMOT (angiomotin)
- ARL4C (ARF like GTPase 4C)
- ASMT (acetylserotonin O-methyltransferase)
- BBX (BBX high mobility group box domain containing)
- BEND5 (BEN domain containing 5)
- BIRC3 (baculoviral IAP repeat containing 3)
- CACNG5 (calcium voltage-gated channel auxiliary subunit gamma 5)
- CARMIL1 (capping protein regulator and myosin 1 linker 1)
- CD58 (CD58 molecule)
- CD69 (CD69 molecule)
- CDK5RAP3 (CDK5 regulatory subunit associated protein 3)
- CEP83 (centrosomal protein 83)
- COPZ2 (coat protein complex I subunit zeta 2)
- CPS1 (carbamoyl-phosphate synthase 1)
- CPS1-IT1 (CPS1 intronic transcript 1)
- CREM (cAMP responsive element modulator)
- CYP1A1 (cytochrome P450 family 1 subfamily A member 1)
- CYP2A7 (cytochrome P450 family 2 subfamily A member 7)
- DHRS12 (dehydrogenase/reductase 12)
- DLK2 (delta like non-canonical Notch ligand 2)
- ESRP2 (epithelial splicing regulatory protein 2)
- FAIM (Fas apoptotic inhibitory molecule)
- HDGFL3 (HDGF like 3)
- HRK (harakiri, BCL2 interacting protein)
- KCTD5 (potassium channel tetramerization domain containing 5)
- LCOR (ligand dependent nuclear receptor corepressor)
- NOTCH1 (notch receptor 1)
- PLXNA1 (plexin A1)
- PSMD9 (proteasome 26S subunit, non-ATPase 9)
- RMC1 (regulator of MON1-CCZ1)
- SLC25A14 (solute carrier family 25 member 14)
- SLC38A6 (solute carrier family 38 member 6)
- XBP1 (X-box binding protein 1)
- ZNF813 (zinc finger protein 813)
- ZWILCH (zwilch kinetochore protein)
- ZXDC (ZXD family zinc finger C)

Gene list: CPC003 HA1E 24H-rg-14620-10.0
